# ESRRA KO MOUSE GSE8106 CREEDSID GENE 2613

Organism: Mus musculus
Source: Enrichr library TF Perturbations Followed by Expression
Set type: genes differentially expressed after knockdown, knockout, mutation or overexpression of the named gene
Resource: http://www.ncbi.nlm.nih.gov/geo/

Up-regulated or higher (247):
Abca4, Acaa2, Acadl, Acot13, Acsl1, Acta1, Adcy3, Adss1, Ahcyl1, Ak1, Ankrd1, Anxa6, Apip, Arl2bp, Arl6ip5, Art3, Atp1a1, Atp5f1e, Atp5if1, Atp5po, B2m, Bag2, Bag3, Bckdha, Btf3,
Capns1, Cavin2, Cct7, Cdc37, Cdh5, Cebpb, Chd4, Ckmt2, Clu, Coa3, Col4a1, Col4a2, Comt, Coq10a, Cox17, Cox6a2, Cox7a1, Cox7a2, Cox7a2l, COX8BP, Cpt2, Crip2, Csrp3, Scp2, Ctsf,
Cystm1, Dbi, Ddit4, Dmpk, Dnaaf10, Dscaml1, Dsp, Dync1h1, Dynll2, Ech1, Echs1, Eci1, Eef1a2, Efnb3, Esrra, Etfb, Etfdh, Ethe1, Ewsr1, Fabp3, Fastk, Fhl1, Fhl2, Fkbp4, Foxo4,
Gabarapl1, Gfer, Gga2, Glo1, Gng5, Gstk1, Gsto1, Guk1, H2af-ps2, Hadh, Hadhb, Hcfc1r1, Herpud1, Higd2a, Hip1r, Hk2, Hopx, Hrc, Hsd17b10, Hsd17b4, Hsdl2, Hsp90aa1, Hsp90ab1, Hsp90b1, Hspa5,
Hspa9, Hspb8, Hspd1, Htra1, Idh2, Ifitm3, Igkj1, Isca2, Itm2b, Bri3, Itpkb, Ivd, Ivns1abp, Kdelr1, Lamtor3, Lclat1, Ldb3, Lgals1, Lmo7, Lonp2, Lrpprc, Lsm3, Ly6e, Map1lc3a, Mat2a,
Mb, Mcfd2, Mknk2, Mpc2, Mrpl18, Mrpl28, Mrpl30, Mrpl34, Mrps14, Mrps17, Mrps34, Psap, Mybpc3, Myh6, Myl12b, Myl3, Myzap, Nckap1, Ndrg2, Ndufa3, Ndufa5, Ndufa7, Ndufab1, Ndufb10, Ndufb11,
Ndufb2, Ndufb3, Ndufb7, Ndufb8, Ndufs1, Ndufs2, Ndufs3, Ndufs5, Nek7, Nkiras1, Nnt, Nop10, Nppb, Nrap, Nrp1, Nsa2, Oga, Oxct1, Park7, Pdcd5, Pdha1, Pdrg1, Pfkm, Pgm2, Phyh,
Pim3, Plbd1, Plekhb2, Pnpla2, Polr2l, Pomp, Prdx1, Prdx5, Psme1, Ptp4a1, Ptp4a3, Pxmp2, Pygm, Rcan1, Rhob, Romo1, Rpl13, Rpl19, Rpl22l1, Rpl28, Rpl34, Rpl36, Rps10, Rps15a, Rps2,
Rps23, Rps3, Rps6ka2, Rps7, Rrad, Rsrp1, Saraf, Septin7, Serinc3, Sgca, Slc12a7, Slc25a20, Slc25a4, Slc6a6, Slmap, Smyd1, Sod1, Srpk3, Stoml2, Sucla2, Suclg1, Sun2, Tef, Timm13, Timm23,
Tle5, Tmem160, Tmem171, Tnnc1, Tnni3, Tnnt2, Tpt1, Tradd, Trappc2l, Tuba8, Txn2, Ube2r2, Uck2, Uqcrb, Uqcrc1, Uqcrh, Uqcrq, Usp5, Wdr1, Xirp1, Xpr1, Zfand6

Down-regulated or lower (311):
Abcd3 Acadm Acads Aco2 Acss1 Acta2 Actb Actc1 Actg1 Ahnak Akt1 Akt2 Alas1 Aldoa Alk Anapc5 Angptl2 Anxa11 Anxa5 Hap1 App Arf1 Arfgap2 Arhgap39 Atp11a
Atp5f1a Atp5f1c Atp5mk Atp5pf Atp6v0c Atp6v0e2 Atp6v1g1 Bag1 Basp1 Bckdhb Bgn Bsg Bzw2 Capzb Ccng1 Cd63 Cd74 Cd81 Chchd10 Chpf Chpt1 Ciao2a Cirbp Cisd1 Clic4
Clip1 Clip4 Clptm1 Cmc2 Col1a1 Col1a2 Col6a1 Copa Coq9 Corin Cox6a1 Cox7b Cs Csnk1a1 Ctsd Cyc1 Cyfip2 Cyp2e1 Dcaf12 Dcn Dhodh Dhrs7 Dip2b Dipk1b Dnpep
Dstn Eef1a1 Eif3k Elob Emp2 Epn1 Fahd1 Fbln1 Fbxo6 Fez2 Fkbp8 Flot1 Foxred1 Fscn1 Fth1 Fxyd1 Gaa Gapdh Gars1 Gas1 Gas6 Gcdh Gdpd3 Ginm1 Gja1
Glrx Glrx3 Gltp Gnai2 Gpc1 Gsn Gstm1 Gstp1 Gtpbp4 H1f2 H3f3b H6pd Hcn2 Hdgf Hfe Hgs Hibadh Hint1 Hint2 Hmgb3 Hpcal1 Htra2 Idh3a Ier3 Ift88
Igf1 Igf2bp2 Igsf10 Immt Inpp4a Islr Jund Kmt5a Krtap5-1 Lamp1 Laptm4a Ldha Ldhb Lpl Lrp1 Ltbp4 Lum Macf1 Maea Maf1 Mapkapk5 Mcrip1 Mdh2 Mef2a Mef2d
Memo1 Mff Mfn1 Mgp Mlf1 Mlycd Morf4l1 Mrpl27 Mrpl52 Msrb1 MT2A Myadm Myl1 Myl2 Myl4 Myl7 Myl9 Mypop Nav2 Naxe Ndrg4 Ndufa11 Ndufa9 Ndufb5 Ndufv1
Nedd1 Nipsnap2 Nomo1 Nppa Nrtn Ntn1 Nudcd3 Nudt19 Nudt3 Nudt4 Ociad1 Pabpc4 Pam Pcolce Pdcl3 Pdhb Pdk4 Perp Pgk1 Phf1 Pigq Pip4k2c Pkm Pla2g12a Pla2g1b
Plk3 Pnkd Polr2f Polr2k Ppia Ppif Ppp1r18 Ppp2r5a Pptc7 Prkar1a Prnp Psd Psma6 Psme4 Ptgds Ptges2 Ptms Ptp4a2 Pvalb Pygb Rabac1 Ramp1 Rap1gap Reep5 Rit1
Rnasek Rnf10 Rnf167 Rpl10 Rpl37 Rpl37a Rpl41 Rplp0 Rps11 Rps6 Rsph1 Rtn2 Ryr2 S100a1 S100a13 S100a6 Scx Sdhb Sdhc Sdhd Sec31a Selenbp1 Selenof Serpine2 Serping1
Sf3a2 Sh3bgr Skp1 Slc25a11 Slc25a39 Slc35b1 Slc4a3 Slc6a9 Smoc2 Smpd1 Snrpb Sod3 Sprr1b Sprr2e Sprr2g Sqstm1 Srpra Sspn Stard10 Stk40 Stx12 Sugt1 Sumo3 Surf4 Syngr1
Syngr2 Tango2 Tbc1d10a Me1 Tex261 Tff1 Thap4 Tmed4 Tmem119 Tmem129 Tmem230 Tpi1 Trak1 Trim27 Trpc4ap Tsc22d4 Tspo Tspo2 Tuba1a Tuba1b Tuba1c Twf2 Txnip U2af2 Ubb
Ubc Ube2l3 Ubl5 Uqcr10 Uqcr11 Uqcrc2 Vps51 Wbp1 Wnk1 Ybx1 Zc3h3

Study: GSE8106
